# 6hr ciprofloxacin

Organism: Rattus norvegicus
Source: Enrichr library TG GATES 2020
Set type: genes differentially expressed in rat or human cells and tissues after a compound
Resource: https://toxico.nibiohn.go.jp/english/

Genes (41):
Crppa, Fam81a, Mki67, Rbp1, Uri1, Glyctk, Rexo4, Bbs5, Camk1g, Smpd3, Clec16a, Tcp11l2, Map4k3, Thsd4, Cckar, Bcar3, Acsm5, Fpgt, Bcl9, Tmt1b, Fam89a, Slc25a15, Ctnnal1, Hsd3b7, Igfbp1,
Nhsl2, Eif3a, Ccnd1, Bmp5, Plp1, Ifit2, Syngr3, Klhl2, Rnf138, Rnls, Shisa3, Ifgga2l1, Acox2, Cyp7a1, Gadl1, Obp3
